# CHST14

Organism: Homo sapiens
Source: CM4AI KOLF21J CRISPRi Gene Perturbation Atlas, Harmonizome

Up-regulated genes (219):
ADAMTSL5, ADGB, AKR1B15, AKR7A3, ALB, ALPK2, ANXA13, AOC1, APOBEC1, APOF, ARL2BP, ASB4, ATP10B, ATP11C, ATP13A4, B3GAT3, B4GALNT1, BARX2, BLK, BPI, C11orf91, C13orf46, C20orf202, C2CD4A, C8orf89,
CABP7, CASQ2, CCDC198, CCN4, CEACAM3, CFAP206, CFD, CGA, CHRNA10, CIB1, CIBAR2, CMTM8, COL17A1, CTF1, CTSF, CYBB, CYP2A6, DAND5, DLK2, DLL3, DMBX1, DMRT1, EIF4E1B, ELOA2, EMC1,
ENTPD3, ETV3L, FABP6, FAM167A, FEZ1, FGF7, FIMP1, FOLH1, FOXR1, G6PC1, GABRA6, GBP4, GBP6, GLOD5, GLYATL3, GOLGA6D, GOLGA8Q, GPR21, GRIA2, GRM2, GSTP1, GUCA1B, H3C2, H4C3, HBA1,
HCRTR2, HDIP1, HEATR9, HHATL, HID1, HSD17B10, IL12RB1, IL2RA, IL31RA, INKA1, IQGAP1, ITGB7, KCNA2, KCNH1, KCTD11, KLF1, KLHL1, KRT3, KRT77, LAMP3, LCN15, LCNL1, LEUTX, LGALS14, LGALS4,
LHFPL1, LHX4, LILRA6, LIPJ, LMBRD1, LOC124906010, LONRF3, LRCOL1, LRRC25, LSMEM1, LST1, LTA, MAG, MAGEA2B, MAJIN, MAMDC2, MAMLD1, MAN2B1, MAP3K14, METAP1, MIA, MMP12, MPND, MR1, MRPL54,
MS4A15, MST1R, MUC15, MYL10, MYO3B, NKX6-2, NOBOX, NPIPA8, NRN1, NXPE3, OR13A1, OR14K1, OR6J1, P2RX1, PCDHA3, PCDHGB1, PGLYRP2, PHF24, PLA2G4D, PLA2G5, PLAAT2, POU2AF2, PPP1R35, PRDM12, PRDM16,
PRKCB, PRRT1B, PRSS21, PSMA8, PSORS1C1, PWWP3A, RAD51AP2, RASGEF1C, RBP3, RHCG, RHOJ, RNF225, RNMT, RPE65, RSPH4A, S100A5, SCGB3A1, SDR16C5, SERTM2, SF3B4, SIGLEC11, SLAMF1, SLC30A4, SLC38A3, SLC39A12,
SLX1A, SMG8, SMIM45, SOX4, SPATA33, SPINT4, SPMAP1, SPMAP2L, SPRY1, SRPRB, ST3GAL3, ST6GALNAC2, SYNE3, SYTL4, TACR2, TBPL2, TBXT, TCN1, TENT5A, TGM4, TMEM129, TMEM145, TMEM203, TMEM217, TMEM255A,
TMEM52B, TNFRSF13B, TNIP3, TOLLIP, TPSB2, TRIM15, TRIM50, TRIM55, TTLL8, TUBGCP4, TYR, UBA52, UBE4A, UPK2, VIT, ZC2HC1B, ZMYND10, ZNF683, ZNF705A
